Organism: Homo sapiens
Source: Harmonizome dataset NIBR DRUG-seq U2OS MoA Box Gene Expression Profiles
Set type: drug perturbation
Association: gene-drug perturbation associations by differential expression of gene following drug perturbation
Measurement: gene expression by RNA-seq

Increased expression (15):
- MYL6 (myosin light chain 6)
- SKP1 (S-phase kinase associated protein 1)
- FKBP1A (FKBP prolyl isomerase 1A)
- TNNI3 (troponin I3, cardiac type)
- FAU (FAU ubiquitin like and ribosomal protein S30 fusion)
- UQCR11 (ubiquinol-cytochrome c reductase, complex III subunit XI)
- SSR4 (signal sequence receptor subunit 4)
- EIF2S3 (eukaryotic translation initiation factor 2 subunit gamma)
- RPS15 (ribosomal protein S15)
- MYL2 (myosin light chain 2)
- FRG2 (FSHD region gene 2)
- ZMPSTE24 (zinc metallopeptidase STE24)
- NPPB (natriuretic peptide B)
- BLVRB (biliverdin reductase B)
- CKS1B (CDC28 protein kinase regulatory subunit 1B)

Decreased expression (23):
MARK3 DHRS2 KNOP1 UBQLN1 INTS9 TTL WIPF1 SMG1 HNRNPAB TSKU ZDHHC18 EIF1AD IFT22 CYB5A PRKDC ARIH2 XPNPEP1 CELF1 ZFYVE27 DPP8 GSG1 ZNF317 NOSIP

Set: AB-30-DA10_0.1uM
Dose=0.1uM, Diclofenac, Voltage-Gated K(V) 7.2 (KCNQ2) Channel Activators;Non-Steroidal Antiinflammatory Drugs;Cyclooxygenase-1 Inhibitors;Cyclooxygenase-3 Inhibitors;Cyclooxygenase-2 Inhibitors targeting CXCR1, KCNQ2, KCNQ3, PTGS1, PTGS2 (Novartis, 3033)
Link: https://pubchem.ncbi.nlm.nih.gov/compound/3033
